# 6hr mefenamic acid

Organism: Rattus norvegicus
Source: Enrichr library TG GATES 2020
Set type: genes differentially expressed in rat or human cells and tissues after a compound
Resource: https://toxico.nibiohn.go.jp/english/

Genes (103):
- Mgll (monoglyceride lipase)
- Dguok (deoxyguanosine kinase)
- Fdps (farnesyl diphosphate synthase)
- Dixdc1 (DIX domain containing 1)
- Rbm5 (RNA binding motif protein 5)
- Sqle (squalene epoxidase)
- Obp3 (alpha-2u globulin PGCL4)
- Acot2 (acyl-CoA thioesterase 2)
- Gpatch4 (G patch domain containing 4)
- Gas6 (growth arrest specific 6)
- Ociad2 (OCIA domain containing 2)
- Slc25a15 (solute carrier family 25 member 15)
- Tm7sf2 (transmembrane 7 superfamily member 2)
- Abtb3 (ankyrin repeat and BTB domain containing 3)
- Gimap4 (GTPase, IMAP family member 4)
- Ifnar2 (interferon alpha and beta receptor subunit 2)
- Mturn (maturin, neural progenitor differentiation regulator homolog)
- Apobec1 (apolipoprotein B mRNA editing enzyme catalytic subunit 1)
- Rb1 (RB transcriptional corepressor 1)
- Rwdd3 (RWD domain containing 3)
- Chd1l (chromodomain helicase DNA binding protein 1-like)
- Sbspon (somatomedin B and thrombospondin, type 1 domain containing)
- Ndufaf4 (NADH:ubiquinone oxidoreductase complex assembly factor 4)
- Tmem9 (transmembrane protein 9)
- Hycc2 (hyccin PI4KA lipid kinase complex subunit 2)
- Zscan5b (zinc finger and SCAN domain containing 5B)
- Ppp2r1b (protein phosphatase 2 scaffold subunit A beta)
- Arhgap26 (Rho GTPase activating protein 26)
- Gpnmb (glycoprotein nmb)
- Igf2bp3 (insulin-like growth factor 2 mRNA binding protein 3)
- Stac3 (SH3 and cysteine rich domain 3)
- Txnrd1 (thioredoxin reductase 1)
- Srxn1 (sulfiredoxin 1)
- Slc4a1 (solute carrier family 4 member 1 (Diego blood group))
- Epcam (epithelial cell adhesion molecule)
- Serpina7 (serpin family A member 7)
- Sephs2 (selenophosphate synthetase 2)
- Eva1a (eva-1 homolog A, regulator of programmed cell death)
- Igll2 (immunoglobulin lambda like polypeptide 2)
- Fzd4 (frizzled class receptor 4)
- Rrs1 (regulator of ribosome synthesis 1)
- Per2 (period circadian regulator 2)
- Sv2b (synaptic vesicle glycoprotein 2b)
- Pip4p2 (phosphatidylinositol-4,5-bisphosphate 4-phosphatase 2)
- Rcan1 (regulator of calcineurin 1)
- Arhgef3 (Rho guanine nucleotide exchange factor 3)
- Sds (serine dehydratase)
- Slc30a7 (solute carrier family 30 member 7)
- Mlc1 (modulator of VRAC current 1)
- Cd38 (CD38 molecule)
- Akr1b7 (aldo-keto reductase family 1, member B7)
- Msmo1 (methylsterol monooxygenase 1)
- Gpat4 (glycerol-3-phosphate acyltransferase 4)
- Fads2 (fatty acid desaturase 2)
- Fbxo46 (F-box protein 46)
- Krt10 (keratin 10)
- Fdft1 (farnesyl diphosphate farnesyl transferase 1)
- Il1r1 (interleukin 1 receptor type 1)
- Prlr (prolactin receptor)
- Cyp51 (cytochrome P450, family 51)
- Evc (EvC ciliary complex subunit 1)
- Icoslg (inducible T-cell co-stimulator ligand)
- Slc5a3 (solute carrier family 5 member 3)
- Fzd1 (frizzled class receptor 1)
- Akr7a3 (aldo-keto reductase family 7 member A3)
- Siah2 (siah E3 ubiquitin protein ligase 2)
- Mup4l1 (major urinary protein 4 like 1)
- Abcb1a (ATP binding cassette subfamily B member 1A)
- Gpt (glutamic--pyruvic transaminase)
- Adh4 (alcohol dehydrogenase 4 (class II), pi polypeptide)
- Idi1 (isopentenyl-diphosphate delta isomerase 1)
- Erg28 (ergosterol biosynthesis 28 homolog)
- Glyatl2 (glycine-N-acyltransferase-like 2)
- Sesn1 (sestrin 1)
- Agpat3 (1-acylglycerol-3-phosphate O-acyltransferase 3)
- Enpp5 (ectonucleotide pyrophosphatase/phosphodiesterase family member 5)
- Slc7a1 (solute carrier family 7 member 1)
- Rbm39 (RNA binding motif protein 39)
- Mgam (maltase-glucoamylase)
- Polg (DNA polymerase gamma, catalytic subunit)
- MUP8
- Got1 (glutamic-oxaloacetic transaminase 1)
- Rcan2 (regulator of calcineurin 2)
- Rin2 (Ras and Rab interactor 2)
- Slc27a5 (solute carrier family 27 member 5)
- Rtn4 (reticulon 4)
- Ppan (peter pan homolog)
- Sult2a6 (sulfotransferase family 2A, dehydroepiandrosterone (DHEA)-preferring, member 6)
- Aldh1a7 (aldehyde dehydrogenase family 1, subfamily A7)
- Ppfibp2 (PPFIB scaffold protein 2)
- Klrg1 (killer cell lectin like receptor G1)
- Aldh1a1 (aldehyde dehydrogenase 1 family, member A1)
- Hnrnpa2b1 (heterogeneous nuclear ribonucleoprotein A2/B1)
- Hsd17b7 (hydroxysteroid (17-beta) dehydrogenase 7)
- Rab30 (RAB30, member RAS oncogene family)
- Cdc50b (cell division cycle 50 P4-ATPase accessory subunit B)
- Abca8 (ATP binding cassette subfamily A member 8)
- Gsta3 (glutathione S-transferase alpha 3)
- Pcsk9 (proprotein convertase subtilisin/kexin type 9)
- Lox (lysyl oxidase)
- Rhof (ras homolog family member F, filopodia associated)
- Maf1 (MAF1 negative regulator of RNA polymerase III)
- Epb41l5 (erythrocyte membrane protein band 4.1 like 5)
